# Cortistatin A HCT116 100nM-24hrs GSE78506

Organism: Homo sapiens
Source: Enrichr library RNA-Seq Disease Gene and Drug Signatures from GEO
Set type: genes differentially expressed between conditions of a GEO RNA-seq study
Resource: http://www.ncbi.nlm.nih.gov/geo/

Up-regulated or higher (496):
CANX, GART, CLTC, TMEM167A, DEPDC1, DLGAP5, KIF4A, DNMT1, NT5DC2, SOD1, TUFM, TSN, SMC4, TTK, GPI, CCT6A, CNOT1, PHGDH, ERO1A, OAZ1, PPP3CA, SET, MKI67, STT3A, RPL15,
L3MBTL3, KDM1A, RPSA, DNAJB11, ARHGAP29, BSG, DHX40, RPL21, CFL1, LRPPRC, RPL6, ELOVL6, ECT2, EIF3L, ANP32B, SAE1, WDR1, EEF1G, RPS7, RPL13A, RPS27, TRAP1, RFWD3, RPL37, NUP93,
STMN1, KIF5B, RACK1, RPL23A, LSM4, SNRPB, TACC3, RPL11, DDX46, AURKA, TPR, PDIA6, CD81, MTAP, TAF15, PSAT1, TMTC3, FDPS, MARCKSL1, APP, CCNA2, MTHFD1, PGK1, RPS13, RGS2,
HMGB2, RPL27, CDC20, ASF1B, EIF3C, CAPRIN1, UBB, LAMP1, RPL18, ERI1, NARS1, NPM1, RPL39, EIF2S2, NME1, CENPF, BCLAF1, PGD, RPS15A, SPINT1, PRRC2A, AC010970, MT-ND4L, SLC7A5, RPLP2,
ALDH7A1, TMEM97, RPL9, CPS1, FLOT1, RPL38, ARHGAP18, COL12A1, UBA52, HMGCR, UBE2C, PHB1, RPLP1, MCM2, KHSRP, JPT2, FKBP4, PRPF40A, PRDX3, TFRC, ELOVL5, PA2G4, GOLM1, RPS24, DDX21,
UNC13A, HNRNPC, CALD1, TGIF1, MAD2L1, EPRS1, OLA1, CALU, RPS4X, CDC27, KPNB1, NFE2L1, LMNB2, RPL30, TXNDC5, JMJD1C, PRMT5, ILF2, RPL5, OSBPL8, PRDX6, CDC6, EIF3H, NAA50, RPS17,
ATP2A2, RPS12, SURF4, CCT2, SUMO2, NRDC, G3BP1, EIF3B, RUVBL1, NIPSNAP1, CSNK2A1, BUB3, DCBLD2, MT-CO1, HSPA4, POLR2B, PRKDC, MCMBP, NCAPD2, RPL19, TPD52L2, RPL36A, PAPOLA, MOB1A, TMED2,
MVD, KIF23, BUB1, SMC1A, PYCR1, RPA1, KRT18, CKAP5, HLA-C, KLF10, TNPO1, NUP107, GANAB, HDLBP, VDAC2, RPL17, PAICS, AHSA1, VCAN, IARS2, ZNF664, NUSAP1, RPL12, ABCE1, ACAT2,
NSD2, MCM4, SF3B2, SSRP1, HSPD1, RPL41, ABCF2, HSPA5, DYNC1H1, NUP210, MORF4L2, RACGAP1, RPL37A, PDIA4, EIF2AK1, RPN2, DDOST, CCT3, HNRNPA1, ADAM10, APLP2, ATP1A1, MPZL1, RPS27A, NUDC,
PTTG1, CCNB1, C1QBP, KPNA2, STT3B, CALM2, TRIM28, SLC39A6, FADS1, ATAD2, PSME3, MYL12B, KIF22, RANBP2, CSE1L, RPS10, PARP1, TPM3, HOXA9, LAPTM4B, COPA, RPS25, RPL10A, KRR1, NUCLEOLIN,
EEF1B2, RPL32, CCT8, FOXM1, LDHB, MARS1, BIRC5, NDC1, DPYSL2, IPO9, RPS20, NUDT21, GARS1, TMPO, SSR3, RPL7, RPL9P8, XPO1, PRR13, BAHCC1, RPL26, YWHAE, MCM5, NAE1, CDK1,
ACTG1, CLDND1, CCT5, LARS1, MCM6, KTN1, MSH2, PSMD1, TPI1, IARS1, PLK1, EI24, TUBB, TPX2, CACYBP, EIF3A, STIP1, MANF, NCAPD3, BRI3BP, RRM1, UBE2S, PBK, MLEC, ACTB,
FEN1, MTHFD2, SQLE, RPS2, SPAG5, MDH1, SEC23A, DDB1, POLE, SNRNP200, ID3, NOLC1, PSMD2, HEATR5A, YWHAQ, HNRNPA2B1, RPS6, IBTK, RPL29, ACACA, TCP1, PRRC2C, TUBA1C, RPS14, RPS11,
COPB2, HINT1, GTF2A1, MAP1B, HNRNPAB, XRCC6, SNRPD2, MCM3, MSX1, IDH1, HSP90AB1, ZWINT, FLNA, COPG1, RPL4, GLUL, HSP90B1, ATG12, ATP5F1A, HDAC2, ETF1, ZDHHC6, MPP7, SRRM2, HDGF,
HP1BP3, EIF4G2, CDCA5, SMARCA5, YBX1, LRRC59, VPS35, RDX, HMGB1, SLC38A10, AGPAT5, IPO5, EIF5B, SINHCAF, CAD, ARL6IP1, RAD21, HMMR, MAP4, RPS3A, LMNB1, RAN, HNRNPU, ACLY, POLR2A,
CD44, DHFR, KRT8, CSDE1, RPL23, CHTF8, MCM7, TK1, MYL6, PCSK9, ARHGAP11A, RPL35A, RPN1, MET, PDS5A, NCAPG, PRPF8, XPOT, PTGES3, CBX1, TUBA1B, EIF2S3, PPIB, KIF2C, RPS9,
PCNA, ANLN, TOP2A, RPL7A, PCBP2, NOC2L, NUP58, SON, MLF2, ABCC2, CALM3, NCAPG2, RPS8, NUP98, SLC25A3, NUP155, MTMR4, ESPL1, TYMS, HNRNPH1, RARS1, PRKCSH, EIF4G1, NAP1L1, NUCKS1,
PDIA3, LMAN1, LTA4H, PGAM1, RRM2B, PABPC1, TIMELESS, SUPT16H, ANXA2, RPL14, HSPH1, KDELR2, HYOU1, RPLP0, API5, PYGL, EIF4A3, RPS19, SLC38A1, HOXA10, MYL12A, SKP1, KIFC1, TCOF1, RPS18,
LANCL1, RPL3, RSL1D1, RPS16, ATP5F1B, ADGRG6, RPS3, TGOLN2, HMGB3, TUBB4B, CALR, NME2, RP11-673C5, PSIP1, RPL8, GLO1, CPOX, BUB1B, PPIA, RPL27A, MRPS27, TMEM123, ZFR, RPS6KB1, COX15,
CALM1, NASP, BMS1, PRC1, GNPAT, XRCC5, H2AZ1, NUP188, FANCI, HSPA9, KIF18A, TBCD, SF3A3, RPS23, H3-3B, CCT7, CCT4, RNF141, MBNL1, HSPE1, FANCD2

Down-regulated or lower (497):
SH3BGRL3, ZBTB4, CREB3L2, SLC20A1, TKT, HHLA1, WLS, MT-ATP6, TJP3, TRIOBP, JUN, MSI2, USP46, EGFR, SLC23A2, MOSPD1, GABARAPL1, SZRD1, LY6E, SLC44A3-AS1, AGRN, TSPAN14, KIF1B, MTRNR2L1, LMNA,
CTSD, LINC03040, SACK1G, CYB5B, KDM6B, CYFIP1, CSNK1D, IRF2BPL, NQO1, CAMSAP1, ACSL5, P4HA1, SMAP2, MYO1C, DDX5, FTL, CUX1, EPB41, NAB2, PKN1, EXOC7, TNFRSF12A, ITM2C, SLC38A2, MCL1,
LGALS3, WWTR1, TGFB1, CLIC1, MAP1LC3B, PRDX1, TLE3, WNT16, ADGRE5, IER5L, PALD1, KITLG, ITGB4, SHC1, LAMA5, GPRC5A, PLXNB2, TPTEP1, NDRG1, CDKN1A, AHNAK2, ADGRL1, ZNFX1, EEF1A1, PRKACA,
PMM2, EREG, MAZ, ENDOD1, MT-CYB, YAP1, FOXC1, INSIG1, SAT1, CCNL2, LAMB2, ADIRF, PLIN3, PDP1, DCTN5, RAB7A, RBM3, LASP1, IQGAP1, DUSP6, LONRF2, ITPRIPL2, KANK2, ARHGEF12, JUP,
CHPF, HSPB1, ITGA3, INF2, ABR, NHSL3, PPP1R9B, ARHGAP26, AHNAK, LAMC2, CDC42EP1, SREBF1, IGF2BP2, EPHA2, CLIP2, OGFR, RBMX, ATP9A, TIAM1, GTF2IP4, SLC25A23, TMC6, TTLL3, BAIAP2, SLC2A1,
S100A14, LGALS1, TCF7L2, MAPK8IP3, RBFOX2, MID1IP1, NIBAN2, EEF1A2, CYTH2, MT-ND6, DNAJB2, DNAJC5, BCAM, ALDH3A2, CALCOCO1, SUN2, TNFAIP2, MTRNR2L6, MXRA7, ENC1, MT-CO2, FLNC, LIMA1, KIFC2, CAVIN1,
LRP8, ARID5B, EVPL, SREBF2, AKAP1, DNAJC22, PCDH7, DBNL, CYSTM1, FGFRL1, TIMM50, HDAC5, DDX60L, ENO1, IER2, PIEZO1, RPL28, DIP2B, DUSP5, BZW1, FLNB, ANXA11, PHLDB2, OSBPL5, WSB2,
BRD2, LYPLA2, ONECUT3, CDCP1, FAT1, ABLIM1, VCL, PDLIM5, PSAP, MBD3, CD109, YWHAZ, SH3D19, H1-0, DBN1, MALL, PI4KA, HK1, ANKRD29, MAOB, ANXA1, SERINC3, FKBP5, RHOC, MTRNR2L8,
LDLR, ERRFI1, SPRED2, LDHA, PDE4A, SPEG, YPEL5, PERP, SLC16A3, HPCAL1, RIOK3, PLEKHA4, MT-ATP8, ELFN2, HMGA2, UBC, GSN, MTRNR2L12, TFDP2, ARHGAP12, PPP1R10, IFITM3, EIF4A1, DLAT, EEF2,
DUSP3, ATXN7L3, SSH1, CTDSP2, TPT1, PNISR, TRNP1, MED13L, CCND1, PBX2, HELZ, NR4A1, RAB25, ATP6V0D1, SH2D3A, MT1E, MT-ND1, TMEM59, ATXN3, TMEM259, PKP3, PLAU, ESRP2, PLBD2, ZMIZ1,
KDM4B, PIM3, MTATP6P1, SYT7, MVP, STK24, ATP8B2, MT-ND4, SCRN1, BMERB1, PHLDA1, S100A16, AL513122, GAPDH, PIP4K2A, ZNF276, SOCS6, ACAP3, ADAM19, ASS1, SCGB3A2, CD151, SEMA6B, CORO1C, ADAMTS14,
SPAG9, UBE2D3, CSNK1A1, CAPN1, IRS1, CALCOCO2, ZFP36, FTH1, CRABP2, MAP2K3, TEAD1, CDC42BPG, ZBTB7B, OPTN, SPTSSB, VPS13A, PPP1CA, TSPAN5, SYT1, RHOBTB3, SERTAD2, ACADVL, VASP, CAV1, DMPK,
SERPINB1, MAT2A, KRT19, ZNRF3, SORL1, SLC25A1, CHMP1B, MTUS1, MIDN, B2M, MT-ND5, PKM, CTIF, CLDN7, LGALS3BP, CHST15, AP1B1, PRNP, MLLT6, USP22, CIC, SRXN1, ID1, STAT1, JUNB,
PNPLA2, MFGE8, SOX4, S100A6, CTBP1, ISG15, HSP90AA1, ITGA2, KAT6A, CTNNAL1, PLEC, TMSB10, MINK1, PTMAP5, EGR1, TRIM25, MEF2D, ATP6V0A1, HID1, OGDH, PRMT1, SMAD3, HMGA1, CLU, ODC1,
ARHGDIA, GAS6, TXNRD1, DLGAP4, WWC1, DDR1, SLFN5, SQSTM1, CD164, SYNGR2, RPL10, CS, ESPN, GSE1, NCOA4, NEU1, TANK, BCL9L, PLAT, ACTN4, IGF2BP3, RTN4, SDC4, CKB, LAMB3,
MXD4, HELZ2, LGALS8, SLC25A37, AHCY, AP2B1, TGIF2, CORO1B, GBF1, PGPEP1, IGF2R, ATN1, H3-3A, FER1L4, JAG2, CYP24A1, IER3, FRMD5, HNRNPDL, S100A13, TMEM184A, EEF1D, ZFP36L1, S100A4, KLF2,
DVL1, SLK, KLF6, CLDN4, FOS, TUBB3, KLF13, PAFAH1B1, GABRP, LRRK1, MEF2C, RHOB, RBMS2, EHD2, PPP1R18, PINK1, CGN, CPA4, PPFIBP1, PLCD3, ETV5, PLP2, DGKD, SFXN3, TUBA1A,
HIF1A, CYBA, TERF2IP, BCL2L1, SLC17A5, SACK1H, NFIL3, VMP1, LLGL2, RAB5B, CBX6, FURIN, PHC2, GTF2IP1, PHLDA2, MYC, LRP10, TIMP1, TLE5, INPPL1, ELK3, ATP6V1A, PPL, MYH15, FAM3C,
GDA, SYNPO, FAM8A1, CD9, PAM, ETV1, AMOTL1, STAT3, ABCA7, TSC22D1, MT2A, NXN, KCNN4, CTTN, CHD4, ARL6IP5, AP1S3, TP53INP2, LUC7L3, MT-ND2, TMEM131, EXTL3, KIAA0513, CTNNA1, CYB5R3,
TRIM72, MAGI1, TRIM8, PTMA, PXN, TIMP2, ZFAND5, SLC6A6, TEP1, CEP170B, ATP11A, PPA1, RBP1, WDR6, OGT, TRIB1, R3HDM4, NDST1, NTSR1, JUND, PTP4A2, GLG1

Study: GSE78506
